Cell-essential genes in ORL-214
Homo sapiens, BioGRID ORCS

Authors screened for genes whose KO resulted in decreased fitness in this oral squamous carcinoma cell line

Cells: ORL-214 (Oral Squamous Cell Carcinoma Cell Line)
Setup: Timecourse, 18 Days
Phenotype: cell proliferation
Library: Human Improved Genome-wide Knockout CRISPR Library (CRISPRn, knockout, Cas9)
Format: Pool, negative selection
Genes scored: 17995
Analysis: MaGeCK
Hit criterion: Score.3 (FDR) < 0.05
Study: Chai AWY (2020), PMID 32990596

Hits (1131):
PSMB5, RAN, CRCP, RBM14, ARFRP1, HSPA9, MAD2L1, RPL28, PUF60, PPP1R8, DYNLRB1, TPI1, SMU1, CHMP2A, CDC27, UBE2I, UBE2C, CDK1, VCP, POLR3B, RABGGTB, SNU13, RPS19, EIF1AX, RPA3,
DUT, AURKB, PRPF38A, HNRNPK, COPS5, MAX, TCP1, GUK1, PLK1, WDR18, LSM5, POLR2A, RCC1, MCM2, ARPC4, SF1, PFDN5, PRPF8, SRP54, SNRPD3, CCT3, KIF11, BIRC5, RPL11, SRSF3,
SARS1, NAA50, POLR2F, CENPM, RUVBL2, UBTF, PSMA6, PLK4, VARS1, PSMG4, KIF23, ARL2, PHB2, RHEB, EIF3A, RPS8, RPS21, EEF2, BANF1, SNRPD2, KAT8, TRAPPC3, ABCE1, ATP6V0C, CPSF3,
DDX21, SBDS, CCT7, RAD51C, ACTR10, MARS1, SNRPD1, PWP2, SF3B3, ALG1, DHPS, DDX56, DNM2, NSF, U2AF1, NCBP2, DCTN5, RAD51, RPP38, CARS1, IARS1, NARS1, XAB2, PSMB4, ORC6,
FNTB, POLR1F, RPL36, PSMB3, THAP1, RAD51D, UTP6, PRMT1, POLR2B, ATP6V1B2, SRP19, SF3B6, NAT10, RPL13, LUC7L3, HNRNPL, RPL27A, GSPT1, PAFAH1B1, NUTF2, PPAN, EIF3B, CNOT3, RPL3, RPS20,
PRPF31, SEC13, ACTL6A, GTF2B, CCT8, GMPPB, RRM1, AQR, EIF4A3, GPN2, RRN3, MCM7, LAS1L, NHLRC2, POLR2D, CPSF2, QARS1, CLP1, POP5, LSM2, SNRPF, MEPCE, TONSL, PGK1, SF3B5,
THOC2, BRF1, RPL23, INTS6, WDR43, TRMT112, HEATR1, DDX54, GINS1, LTO1, MSTO1, HYPK, MCM5, ELP1, VPS25, RPP21, TXNL4B, RSL1D1, RACK1, CDC16, LSM7, RPS3, PHB1, MED20, CSE1L,
ERH, ATP6V1E1, EFL1, RPLP1, DBR1, PSMA7, GGPS1, XRCC6, NIFK, RPL30, PGD, ATP6V1A, PSMA4, RPL37A, CKAP5, TSR2, ACTR1A, GPX4, LSM4, NCAPH2, SARS2, RBBP4, ARIH1, NOP16, POLR2H,
PGGT1B, SRSF7, SRSF10, ALG13, TOPBP1, DMAP1, UFD1, DDB1, TRMT5, MDN1, BUB3, NCAPG2, COPS8, CDC23, CDK9, AARS1, FBXW11, PPP1CB, POLD1, EIF3G, VPS28, GINS2, RFC3, DHDDS, OSGEP,
EIF2B4, EIF3D, ANKLE2, PPA1, SSBP1, GPN1, PRPF19, RRS1, RBX1, MFAP1, UFC1, MCM6, CIAO2B, PES1, TBCB, SF3B4, MAK16, TRNT1, DKC1, POLRMT, TOP3A, UBA1, RPAP1, PPP4C, FDXR,
DIMT1, RPL10A, PSMB2, TICRR, RPS11, KIF18A, UPF2, RTF2, SNRNP200, UBE2M, SART3, ESPL1, NOP56, ACTR2, CDCA5, COPA, TTI2, EDF1, COPB1, COPB2, POLR3A, RNF20, MOCS3, CDC42, SNRNP40,
INTS11, PRPF38B, CDT1, ANAPC10, NUBP1, SSU72, WDR33, SNUPN, CRNKL1, GTPBP4, INTS15, DTL, HMGCS1, RPS24, SLC35B1, TUBB4B, EIF2S3, LYRM4, USP5, MAT2A, SUPT5H, MED11, RPL18, MYC, NOP58,
RTCB, TINF2, SNRPB, MED27, TELO2, RRP7A, DDX20, TXNL4A, TSLIG1, FARSA, MAD2L2, YRDC, MTREX, PRR13, NIP7, VMA22, GTF3C5, UBA52, PNPT1, EIF3J, RRP1, MED31, TBCD, STN1, NELFCD,
SMC5, FARSB, PPIL1, WDR12, TUBB, ISCU, NEDD1, ATMIN, CTCF, BUD23, TOP1, TWNK, WEE1, SUPT6H, RPS9, TRIAP1, IMP3, ALG2, RANGAP1, CENPA, CINP, PDCD11, SUPT4H1, MRPS16, SNRNP25,
ZPR1, GARS1, SPOUT1, CDIPT, RPP14, CHMP6, RPLP0, ERCC3, SUPV3L1, DOHH, U2AF2, METTL16, INTS9, PAK1IP1, STRAP, PDPK1, SKIC8, CENPP, ILF3, EIF3I, ERCC2, TRMT61A, RBMX, SRSF2, EIF6,
DNLZ, XRCC2, PYROXD1, AP2S1, IGBP1, HARS1, XRN2, ANAPC11, PARS2, GNB1L, CTDP1, YKT6, WDR75, PPIL2, URI1, UTP4, PCBP2, RPN1, RMP64, PSMA5, KRR1, HAUS1, TUBG1, RNASEH2A, RPS23,
TUBA1B, WDHD1, EFTUD2, PLRG1, SEPSECS, CDC20, COPG1, NUCLEOLIN, PTPN11, SOD1, CHEK1, CIAO1, TIMM10, TTC27, RPS7, PSMC3, NOL10, MRPL21, KDSR, TUBD1, C19orf53, NOL9, OIP5, ALDOA, MYBBP1A,
UTP20, SDE2, UBL5, RBM25, BCLAF1, EWSR1, PSMB7, BRF2, EXOSC2, EFR3A, NAA15, DDOST, GPS1, ORC4, SDHC, TUT1, GNL3, RFC2, EIF1AD, RPP25L, GINS4, DHX15, RBBP8, PCNA, DNAJC9,
TAF1C, CTU1, KPNB1, USP39, WWTR1, CIAPIN1, DNMT1, SACM1L, FGFR1, ELP2, PRPF4, ATP5F1A, CCNA2, POLR2G, HDAC3, PRPF40A, RPS16, VPS54, THG1L, ECD, NDE1, RFC5, SGO1, NUF2, SMG6,
CDC123, VPS16, HSCB, TOE1, RPA2, PRMT5, ATP6V0D1, C1orf122, RPE, EIF2S1, POP1, TTC4, INO80, ZFX, GTF2A2, NUDT21, PRIM1, KIF4A, WDR73, SRSF11, POLR2E, YAE1, NAPA, SMC4, CDC45,
URM1, NDOR1, CENPW, TOP2A, COG1, PFN1, ZBTB35, HNRNPU, IPO11, MMS19, CDC5L, GTF2E1, SNRPA1, H2BC9, XRCC3, NUBP2, TAMM41, PMF1, IMP4, CHAF1A, RPL27, PSMD3, RPS12, RPL8, AURKA,
MPHOSPH10, HNRNPH1, TIMM13, PFDN2, CHAF1B, SYS1, DDX10, SEC61A1, ETF1, DDX11, PSMC6, CCNK, CDC37, MRPS6, RPA1, YARS1, NRF1, ATP5F1D, DAD1, ANAPC2, LONP1, TUBGCP4, PSMA1, PPP2R5C, EMC7,
VPS18, UBE2S, SRSF1, RPF1, RPP30, ATP2A2, BRIX1, NAA20, KCMF1, PAM16, ACTR3, PSMD11, B4GALT7, TAF6, DCLRE1B, ANAPC1, IDH3A, GEMIN4, FBXO42, RPS4X, PSMD4, DDX59, RMI1, ISG20L2, SPRTN,
PELO, RMP24, FARS2, WDR24, DDX47, WDR82, CCNH, SPCS3, TLK2, PSMD6, RAC1, MPRIP, SMC6, SS18L2, CHERP, SDAD1, ADAT3, WDR7, NVL, ILF2, PRELID3B, ENO1, NMD3, PRELID1, RRM2,
GEMIN7, NSL1, PKN2, DDX5, DARS1, BOP1, NOL6, SF3A1, RINT1, MRPS22, CSNK1A1, ELAC2, SYMPK, INCENP, FANCD2, SIN3A, MRPL41, DYNC1I2, RNGTT, VPS72, TEN1, SNW1, HAUS4, CENPN, COPZ1,
VBP1, ELP3, TRRAP, CPSF1, COPE, BRD2, PKMYT1, POLR3K, NSA2, MAPRE1, EXOSC4, HINFP, RPL35, RPL36A, LARS1, TUBE1, TNPO1, NCAPH, CDC7, ABT1, TOMM22, F8A3, KRTAP5-10, ABCB7, MTOR,
DTYMK, THOC3, CHCHD4, SLC25A26, DONSON, STEEP1, CWC22, PSMG3, ZNF559, EXOSC9, THOC1, NELFB, MLST8, MRPL10, RPL23A, SCD, CLASRP, BMS1, AFG3L2, DCTN6, EIF2B5, ADAR, OTUD5, HCFC1, ZBTB17,
AARS2, DNAJA3, PSMD12, CHMP7, RPL4, DHX37, TRAPPC1, PIK3R4, CENPQ, PSMB6, URB2, SF3A2, RPF2, DOLK, COPS6, SNRNP35, SHOC2, GATB, RPL6, TSR1, DHX35, EIF3F, MRGBP, RBM10, RAB6A,
ELOF1, GRWD1, RBBP5, CDIN1, PITRM1, HSPA13, PMVK, PKM, TRAPPC2, RHOQ, POLR2L, RIPK1, ISY1, POLE2, NCAPG, SF3A3, PSMA2, GEMIN6, SNAPC2, AMD1, FIS1, TFB1M, MRPL47, SRBD1, EIF1,
EXOC3, MRPS14, TBCA, SNF8, DYNC1H1, TAF1A, ALG11, UBA5, SLU7, DDX23, PSMD7, NOL12, MTG2, EXOC1, PCF11, RPRD1B, DHX36, SMARCA5, TTI1, TAF1B, TIMM9, DCTN3, RPS18, FNTA, MRPL46,
SBNO1, KNL1, PPP2R1A, PPP1R12A, DDX18, HIKESHI, DIS3, POLR2C, PNKP, MCM3AP, CEBPZ, FOXM1, USP10, MCM3, DCTN2, PIK3C3, PRKRA, CCNG1, EEF1G, FSAF1, TPRKB, LSM10, UBE2G2, ALG1L1P, POLD2,
ALG6, CENPO, CIAO3, CHMP4B, RPLP2, SUPT16H, NOM1, H2BC4, CFAP20, VEZT, COG3, KARS1, ELP5, BCAS2, RPS13, U2SURP, RPS19BP1, DHX8, CCND1, NCBP1, ALYREF, SAMM50, TP53RK, CTPS1, RPL31,
NSMCE2, RPL14, GNL2, AAMP, COPS2, DPH3, MVK, FDX2, H2AC15, SNRNP27, GPI, WDR70, SNAPC3, FANCI, PSMD14, FZR1, NUP214, PCID2, QRSL1, EMC3, MRPL23, NHP2, KIN, CCT5, H2AZ1,
CCDC59, BCL2L1, MRPL37, PPIL4, TFRC, PDS5B, CXXC1, CAPZB, DSCR4, FCF1, POLR1H, MED30, DAP3, H2BC8, DBF4, ZRSR2, NUDCD3, NOB1, PTBP1, LIAS, DEFB125, VRK1, TRMT10C, DHX9, EIF2B2,
RACGAP1, MRPL44, HAUS7, HJURP, OGT, VMP1, JUN, EPRS1, SMC2, YARS2, PGS1, INTS4, NUFIP1, PPP1R7, RAD17, DDX6, CDK11A, TRAPPC5, ATXN10, RPL18A, LAGE3, MRPL32, YJU2, UBE2V1, CRCT1,
HNRNPM, CDC73, TMA16, TFIP11, ARMC7, SPC24, SFR1, TFAM, H2BC3, POLR1C, RPS5, TTC1, HAUS6, ELP4, RAD51B, EDC4, CSNK2B, UFL1, RELA, MRPL39, CTDNEP1, GEMIN2, RBBP6, LARS2, UFSP2,
SMC3, POT1, ING3, TBL3, HIRA, TENT4B, GFM1, FBXO5, ANAPC4, TRAPPC11, MTG1, ANKRD49, RPL13A, UBE3D, MRPS21, EIF3E, RARS1, DOLPP1, POLR1A, PPP6R3, IPO13, SF3B2, MRPS34, USP7, GTF3C1,
TOMM40, VPS41, COG8, RBM17, ICE1, DDX49, NDC1, MAP3K7, SYNCRIP, PINX1, GABPB1, STAG2, SRSF9, EXOSC6, THOC5, LSG1, PISD, NKAP, BAP1, INTS2, THAP11, RIOK2, OSTC, TUFM, GTF2E2,
TRA2B, RPUSD4, CMPK1, NSMCE1, RPS6, TRUB2, STT3A, USB1, VPS13D, MRPL53, XPOT, LSM3, TBCE, TWF1, BYSL, CAND1, HAUS5, H2AC17, CCDC6, LETM1, WARS1, MBTPS1, RRP15, RAD1, FAAP24,
ELOB, MRPS18C, ZWINT, SRPRA, JTB, XAGE3, PSMA3, CTU2, LEMD2, UQCRH, TUBA3D, CSTF3, WDR74, CTC1, POLR2I, RPL15, ARCN1, GOLT1B, TMCO6, CENPC, VCPIP1, ATP6V1G1, YPEL5, PMM2, DYNLL1,
MRPL54, NOLC1, LIG1, LAMTOR2, MRPL38, MRPL17, BANP, AFG2B, NUP160, CSNK2A1, RFC4, GGTLC2, SMS, COPS4, RPL19, UROD, SLC25A3, UBE2L3, TAAR1, SLC35B2, UBB, SEPHS2, PCBP1, SKA2, TAGLN2,
BRD7, KANSL3, STX18, RAB7A, H2BC11, RCL1, GEMIN8, UTP25, NOP9, LAMTOR3, SMG1, RGP1, YBX1, FERMT2, TEAD1, NARS2, HUS1, TIMM44, MRPS27, UPF1, SF3B1, FDPS, IFT80, TARS2, TNPO3,
MCRS1, WDR83, MRPL14, INTS12, XRCC5, IPO9, ILK, RPL7, NEDD8, GNAQ, SAFB, EBNA1BP2, METAP2, XRCC1, NUS1, TUBGCP6, GTF3C3, SLC19A2, TFB2M, BCCIP, PTPMT1, ESCO2, SAE1, SLX4, POMP,
HNRNPF, DCPS, PSMD2, VMA21, WARS2, SYT15, CDK5RAP3, ZCCHC7, ASPM, RTRAF, ALG14, SAP18, PTCD3, TARDBP, SPC25, GNL3L, RBM12B, PFDN6, KATNB1, TRIP13, KANSL2, DPAGT1, PPA2, SRCAP, UBE2T,
FLCN, CNOT9, AFG2A, SKIC2, MMS22L, MRPL43, NOL11, CIP2A, RAE1, WDR5, AHCTF1, ERCC4, CDK7, LARP7, NAE1, ENY2, TXNRD1, RBMXL1, RPS15, DCP2, DSTN, KRTAP5-11, NUP50, RPL26, RPL38,
NAA38, RPSA, MED6, RPS14, RPL5, RPS15A
